Gene set: LJP005 BT20 24H-trametinib-0.37
Species: Homo sapiens
Database: Enrichr library LINCS L1000 Chem Pert
Set type: genes differentially expressed after treatment with a drug or compound
Resource: https://clue.io/

Up-regulated or higher (50):
ABHD4, ALDH2, ATP2B4, AUTS2, BCL6, BST2, CCNG2, CD24, CEBPA, CFB, COL4A5, CSTA, CYB5A, CYFIP2, DHRS2, EFS, GLUL, GSDMB, HMGCS1, HMOX1, LDOC1, LTB, MAGED1, NAT1, OSBPL8,
PBX1, PEG10, PRUNE2, PSD3, RAB31, RCAN2, RGS4, RXRA, SCPEP1, SELENOP, SIDT2, SPTLC2, SSBP2, STK26, TCEAL2, TCF4, TLE1, TMT1A, TOB1, TSC22D3, VAV3, WASHC4, WDTC1, XBP1, ZFAND5

Down-regulated or lower (73):
- AK4 (adenylate kinase 4)
- AQP1 (aquaporin 1 (Colton blood group))
- AREG (amphiregulin)
- BTG3 (BTG anti-proliferation factor 3)
- CA2 (carbonic anhydrase 2)
- CAV1 (caveolin 1)
- CCN2 (cellular communication network factor 2)
- CCND1 (cyclin D1)
- CD44 (CD44 molecule (IN blood group))
- CHI3L1 (chitinase 3 like 1)
- CHST2 (carbohydrate sulfotransferase 2)
- CRABP1 (cellular retinoic acid binding protein 1)
- CYBRD1 (cytochrome b reductase 1)
- DKK1 (dickkopf Wnt signaling pathway inhibitor 1)
- DUSP4 (dual specificity phosphatase 4)
- EGR2 (early growth response 2)
- EMP3 (epithelial membrane protein 3 (MAM blood group))
- ETV5 (ETS variant transcription factor 5)
- F2RL1 (F2R like trypsin receptor 1)
- FABP5 (fatty acid binding protein 5)
- FABP7 (fatty acid binding protein 7)
- FJX1 (four-jointed box kinase 1)
- FOSL1 (FOS like 1, AP-1 transcription factor subunit)
- G0S2 (G0/G1 switch 2)
- GINS2 (GINS complex subunit 2)
- HBEGF (heparin binding EGF like growth factor)
- HOPX (HOP homeobox)
- HP (haptoglobin)
- IER3 (immediate early response 3)
- IGF2BP3 (insulin like growth factor 2 mRNA binding protein 3)
- IL6 (interleukin 6)
- ITGA6 (integrin subunit alpha 6)
- ITGB1BP1 (integrin subunit beta 1 binding protein 1)
- ITGB5 (integrin subunit beta 5)
- ITM2A (integral membrane protein 2A)
- KLK11 (kallikrein related peptidase 11)
- KLK6 (kallikrein related peptidase 6)
- KLK7 (kallikrein related peptidase 7)
- KRT6B (keratin 6B)
- LIF (LIF interleukin 6 family cytokine)
- LY75 (lymphocyte antigen 75)
- MAFF (MAF bZIP transcription factor F)
- MARCKSL1 (MARCKS like 1)
- MCM3 (minichromosome maintenance complex component 3)
- MCM7 (minichromosome maintenance complex component 7)
- MMP12 (matrix metallopeptidase 12)
- MSX1 (msh homeobox 1)
- MT1E (metallothionein 1E)
- NME1 (NME/NM23 nucleoside diphosphate kinase 1)
- NT5E (5'-nucleotidase ecto)
- PAICS (phosphoribosylaminoimidazole carboxylase and phosphoribosylaminoimidazolesuccinocarboxamide synthase)
- PDE4B (phosphodiesterase 4B)
- PHLDA1 (pleckstrin homology like domain family A member 1)
- PHLDA2 (pleckstrin homology like domain family A member 2)
- POLE2 (DNA polymerase epsilon 2, accessory subunit)
- POSTN (periostin)
- PRAME (PRAME nuclear receptor transcriptional regulator)
- PRMT1 (protein arginine methyltransferase 1)
- RAB40B (RAB40B, member RAS oncogene family)
- RPL37A (ribosomal protein L37a)
- RRM2 (ribonucleotide reductase regulatory subunit M2)
- S100A6 (S100 calcium binding protein A6)
- SLC35F2 (solute carrier family 35 member F2)
- SOX9 (SRY-box transcription factor 9)
- TFF3 (trefoil factor 3)
- TIMP1 (TIMP metallopeptidase inhibitor 1)
- TPSAB1 (tryptase alpha/beta 1)
- TPSB2 (tryptase beta 2)
- TSPAN8 (tetraspanin 8)
- TYMS (thymidylate synthetase)
- TYRP1 (tyrosinase related protein 1)
- UBE2E3 (ubiquitin conjugating enzyme E2 E3)
- WWTR1 (WW domain containing transcription regulator 1)
